CRCGN009_HEPG2_24H:E08
Homo sapiens, Harmonizome dataset Carcinogenome Chemical Perturbation Carcinogenicity Signatures

o,o-diethyl o-(4-nitrophenyl) thiophosphate 10.61 um perturbation at 24 h in HEPG2 (Carcinogenome)

Set type: small molecule perturbation
Association: gene-small molecule perturbation associations by differential expression of gene following small molecule perturbation
Measurement: gene expression by L1000 assay

Increased expression (25):
- P4HTM (prolyl 4-hydroxylase, transmembrane)
- GSTZ1 (glutathione S-transferase zeta 1)
- INPP4B (inositol polyphosphate-4-phosphatase type II B)
- LPAR2 (lysophosphatidic acid receptor 2)
- E2F2 (E2F transcription factor 2)
- HLA-DMA (major histocompatibility complex, class II, DM alpha)
- UBQLN2 (ubiquilin 2)
- RRS1 (regulator of ribosome synthesis 1)
- MAP7 (microtubule associated protein 7)
- STAP2 (signal transducing adaptor family member 2)
- EPHA3 (EPH receptor A3)
- CCL2 (C-C motif chemokine ligand 2)
- ABHD6 (abhydrolase domain containing 6, acylglycerol lipase)
- HDGFL3 (HDGF like 3)
- CHN1 (chimerin 1)
- DYRK3 (dual specificity tyrosine phosphorylation regulated kinase 3)
- CCNF (cyclin F)
- RPS6KA1 (ribosomal protein S6 kinase A1)
- TSPAN6 (tetraspanin 6)
- GPER1 (G protein-coupled estrogen receptor 1)
- TCEA2 (transcription elongation factor A2)
- PARP2 (poly(ADP-ribose) polymerase 2)
- NUDT9 (nudix hydrolase 9)
- GCNT1 (glucosaminyl (N-acetyl) transferase 1)
- CDK6 (cyclin dependent kinase 6)

Decreased expression (12):
- HERPUD1 (homocysteine inducible ER protein with ubiquitin like domain 1)
- LOC124907782 (dual specificity protein phosphatase 22)
- OXA1L (OXA1L mitochondrial inner membrane insertase)
- HSD17B11 (hydroxysteroid 17-beta dehydrogenase 11)
- ST6GALNAC2 (ST6 N-acetylgalactosaminide alpha-2,6-sialyltransferase 2)
- SLC35F2 (solute carrier family 35 member F2)
- PEG10 (paternally expressed 10)
- GNAS (GNAS complex locus)
- C5 (complement C5)
- TCEAL4 (transcription elongation factor A like 4)
- CASP7 (caspase 7)
- RNF167 (ring finger protein 167)
